# AF-33-GW65_0.01uM

Organism: Homo sapiens
Source: Harmonizome dataset NIBR DRUG-seq U2OS MoA Box Gene Expression Profiles
Set type: drug perturbation
Association: gene-drug perturbation associations by differential expression of gene following drug perturbation
Measurement: gene expression by RNA-seq

Dose=0.01uM, Diazoxide, potassium channel activator;K(ATP) Channel Activators targeting CA1, KCNJ11 (Novartis, 3019)

Increased expression (3):
- RPL37A (ribosomal protein L37a)
- LAGE3 (L antigen family member 3)
- PPDPF (pancreatic progenitor cell differentiation and proliferation factor)

Decreased expression (2):
- NUP160 (nucleoporin 160)
- IKBIP (IKBKB interacting protein)

Link: https://pubchem.ncbi.nlm.nih.gov/compound/3019
